Set: BRD-A73909368_DACTINOMYCIN_HA1E_6.0_h_10.0_um
Species: Homo sapiens
Database: Harmonizome dataset LINCS L1000 CMAP Signatures of Differentially Expressed Genes for Small Molecules
Set type: small molecule perturbation
Association: gene-small molecule associations by differential expression of gene following small molecule perturbation
Measurement: gene expression by L1000 assay

Increased expression (96):
- AEBP1 (AE binding protein 1)
- ADA2 (adenosine deaminase 2)
- SEL1L3 (SEL1L family member 3)
- H1-2 (H1.2 linker histone, cluster member)
- CHGB (chromogranin B)
- CFD (complement factor D)
- 1060P11.3
- ITGA4 (integrin subunit alpha 4)
- EPHX1 (epoxide hydrolase 1)
- PARM1 (prostate androgen-regulated mucin-like protein 1)
- SERPINA1 (serpin family A member 1)
- SERPINF1 (serpin family F member 1)
- CPM (carboxypeptidase M)
- ADGRF5 (adhesion G protein-coupled receptor F5)
- FCER1G (Fc epsilon receptor Ig)
- CCNA1 (cyclin A1)
- PRKCB (protein kinase C beta)
- GPM6B (glycoprotein M6B)
- TMEM158 (transmembrane protein 158)
- CLEC2B (C-type lectin domain family 2 member B)
- SPINT2 (serine peptidase inhibitor, Kunitz type 2)
- ISYNA1 (inositol-3-phosphate synthase 1)
- TPBG (trophoblast glycoprotein)
- EPHA3 (EPH receptor A3)
- GUSBP3 (GUSB pseudogene 3)
- EPCAM (epithelial cell adhesion molecule)
- EGFL6 (EGF like domain multiple 6)
- SPINT1 (serine peptidase inhibitor, Kunitz type 1)
- COXFA4L2 (cytochrome c oxidase hypoxia associated subunit FA4L2)
- SRD5A1 (steroid 5 alpha-reductase 1)
- PCDH17 (protocadherin 17)
- PLVAP (plasmalemma vesicle associated protein)
- CKB (creatine kinase B)
- BCHE (butyrylcholinesterase)
- TYROBP (transmembrane immune signaling adaptor TYROBP)
- PTPRC (protein tyrosine phosphatase receptor type C)
- PCSK6 (proprotein convertase subtilisin/kexin type 6)
- CDH1 (cadherin 1)
- CYBRD1 (cytochrome b reductase 1)
- RNASE6 (ribonuclease A family member 6)
- PCSK1 (proprotein convertase subtilisin/kexin type 1)
- TNFSF10 (TNF superfamily member 10)
- COL3A1 (collagen type III alpha 1 chain)
- IDO1 (indoleamine 2,3-dioxygenase 1)
- MFAP2 (microfibril associated protein 2)
- TDO2 (tryptophan 2,3-dioxygenase)
- H2BC5 (H2B clustered histone 5)
- MAGEA6 (MAGE family member A6)
- LAMP3 (lysosome associated membrane protein 3)
- FCGBP (Fc gamma binding protein)
- DENND1B (DENN domain containing 1B)
- PRKAR2B (protein kinase cAMP-dependent type II regulatory subunit beta)
- FGFR2 (fibroblast growth factor receptor 2)
- WFDC1 (WAP four-disulfide core domain 1)
- SELENBP1 (selenium binding protein 1)
- NUPR1 (nuclear protein 1, transcriptional regulator)
- RARRES2 (retinoic acid receptor responder 2)
- MAGEA3 (MAGE family member A3)
- CYP2B7P (cytochrome P450 family 2 subfamily B member 7, pseudogene)
- STC1 (stanniocalcin 1)
- LPAR6 (lysophosphatidic acid receptor 6)
- IGFBP2 (insulin like growth factor binding protein 2)
- NTS (neurotensin)
- GPM6A (glycoprotein M6A)
- SERPINE2 (serpin family E member 2)
- PLS3 (plastin 3)
- AQP1 (aquaporin 1 (Colton blood group))
- SCNN1A (sodium channel epithelial 1 subunit alpha)
- C1QB (complement C1q B chain)
- AIDA (axin interactor, dorsalization associated)
- ADIRF (adipogenesis regulatory factor)
- A2M (alpha-2-macroglobulin)
- INSM1 (INSM transcriptional repressor 1)
- COL1A2 (collagen type I alpha 2 chain)
- CA4 (carbonic anhydrase 4)
- OLFM4 (olfactomedin 4)
- CAV2 (caveolin 2)
- HGF (hepatocyte growth factor)
- ESRP1 (epithelial splicing regulatory protein 1)
- H2BC21 (H2B clustered histone 21)
- ITM2C (integral membrane protein 2C)
- XCL1 (X-C motif chemokine ligand 1)
- MAOA (monoamine oxidase A)
- PTGS1 (prostaglandin-endoperoxide synthase 1)
- NLGN4X (neuroligin 4 X-linked)
- RAPGEF5 (Rap guanine nucleotide exchange factor 5)
- COL4A5 (collagen type IV alpha 5 chain)
- PDE4A (phosphodiesterase 4A)
- PRAME (PRAME nuclear receptor transcriptional regulator)
- BLNK (B cell linker)
- ST18 (ST18 C2H2C-type zinc finger transcription factor)
- RGS5 (regulator of G protein signaling 5)
- CD302 (CD302 molecule)
- C1QA (complement C1q A chain)
- OLFM1 (olfactomedin 1)
- HLA-DQA1 (major histocompatibility complex, class II, DQ alpha 1)

Decreased expression (142):
- MAPK6 (mitogen-activated protein kinase 6)
- ADO (2-aminoethanethiol dioxygenase)
- TGIF1 (TGFB induced factor homeobox 1)
- JUN (Jun proto-oncogene, AP-1 transcription factor subunit)
- IMP3 (IMP U3 small nucleolar ribonucleoprotein 3)
- NPY (neuropeptide Y)
- SCAF8 (SR-related CTD associated factor 8)
- TNFAIP8 (TNF alpha induced protein 8)
- PLIN2 (perilipin 2)
- GTPBP4 (GTP binding protein 4)
- CYTL1 (cytokine like 1)
- WEE1 (WEE1 G2 checkpoint kinase)
- CHIC2 (cysteine rich hydrophobic domain 2)
- SOX9 (SRY-box transcription factor 9)
- KRT14 (keratin 14)
- KLK6 (kallikrein related peptidase 6)
- FOXO3 (forkhead box O3)
- NOTCH2NLA (notch 2 N-terminal like A)
- CRCT1 (cysteine rich C-terminal 1)
- SLC19A2 (solute carrier family 19 member 2)
- SPHK1 (sphingosine kinase 1)
- TGFBR2 (transforming growth factor beta receptor 2)
- NOP56 (NOP56 ribonucleoprotein)
- TBC1D4 (TBC1 domain family member 4)
- PCNA (proliferating cell nuclear antigen)
- ZNF22 (zinc finger protein 22)
- SYNJ2 (synaptojanin 2)
- NPC2 (NPC intracellular cholesterol transporter 2)
- CCNF (cyclin F)
- NXT1 (nuclear transport factor 2 like export factor 1)
- PPIF (peptidylprolyl isomerase F)
- FZD7 (frizzled class receptor 7)
- BHLHE40 (basic helix-loop-helix family member e40)
- ZFP36L2 (ZFP36 like 2 zinc finger CCCH-type)
- SMAD3 (SMAD family member 3)
- MET (MET proto-oncogene, receptor tyrosine kinase)
- NFIL3 (nuclear factor, interleukin 3 regulated)
- DDX39A (DExD-box helicase 39A)
- HOXA10 (homeobox A10)
- FOXC1 (forkhead box C1)
- NRIP1 (nuclear receptor interacting protein 1)
- IER2 (immediate early response 2)
- OXTR (oxytocin receptor)
- ZNF185 (zinc finger protein 185 with LIM domain)
- SRSF7 (serine and arginine rich splicing factor 7)
- KANK1 (KN motif and ankyrin repeat domains 1)
- MAFF (MAF bZIP transcription factor F)
- SEC24A (SEC24 homolog A, COPII component)
- ATP6V1D (ATPase H+ transporting V1 subunit D)
- BAG5 (BAG cochaperone 5)
- DDX10 (DEAD-box helicase 10)
- MED6 (mediator complex subunit 6)
- SPRR3 (small proline rich protein 3)
- MARCKSL1 (MARCKS like 1)
- PDLIM5 (PDZ and LIM domain 5)
- RAE1 (ribonucleic acid export 1)
- CBR3 (carbonyl reductase 3)
- LRIG1 (leucine rich repeats and immunoglobulin like domains 1)
- FOXJ3 (forkhead box J3)
- HNRNPA1 (heterogeneous nuclear ribonucleoprotein A1)
- PLK1 (polo like kinase 1)
- RAPGEF2 (Rap guanine nucleotide exchange factor 2)
- LPIN1 (lipin 1)
- TOMM70 (translocase of outer mitochondrial membrane 70)
- NET1 (neuroepithelial cell transforming 1)
- IDI1 (isopentenyl-diphosphate delta isomerase 1)
- DUSP10 (dual specificity phosphatase 10)
- CRISP3 (cysteine rich secretory protein 3)
- CDCA4 (cell division cycle associated 4)
- CDK7 (cyclin dependent kinase 7)
- XBP1 (X-box binding protein 1)
- RCHY1 (ring finger and CHY zinc finger domain containing 1)
- VAPA (VAMP associated protein A)
- DYRK1A (dual specificity tyrosine phosphorylation regulated kinase 1A)
- EHD1 (EH domain containing 1)
- HSPA1A (heat shock protein family A (Hsp70) member 1A)
- GRWD1 (glutamate rich WD repeat containing 1)
- FOLR1 (folate receptor alpha)
- TIPARP (TCDD inducible poly(ADP-ribose) polymerase)
- BST2 (bone marrow stromal cell antigen 2)
- ADAMTS5 (ADAM metallopeptidase with thrombospondin type 1 motif 5)
- TLE1 (TLE family member 1, transcriptional corepressor)
- ID2 (inhibitor of DNA binding 2)
- GADD45B (growth arrest and DNA damage inducible beta)
- SOX4 (SRY-box transcription factor 4)
- IER3 (immediate early response 3)
- RNMT (RNA guanine-7 methyltransferase)
- SERPINB2 (serpin family B member 2)
- NUP62 (nucleoporin 62)
- TMEM11 (transmembrane protein 11)
- DUSP1 (dual specificity phosphatase 1)
- PFKP (phosphofructokinase, platelet)
- FOSL1 (FOS like 1, AP-1 transcription factor subunit)
- YTHDF1 (YTH N6-methyladenosine RNA binding protein F1)
- DNAJB1 (DnaJ heat shock protein family (Hsp40) member B1)
- ADM (adrenomedullin)
- EED (embryonic ectoderm development)
- CDKN1B (cyclin dependent kinase inhibitor 1B)
- ATP1B1 (ATPase Na+/K+ transporting subunit beta 1)
- AURKA (aurora kinase A)
- KRT6B (keratin 6B)
- ALDH3A1 (aldehyde dehydrogenase 3 family member A1)
- MCL1 (MCL1 apoptosis regulator, BCL2 family member)
- PTGES (prostaglandin E synthase)
- NUP98 (nucleoporin 98 and 96 precursor)
- NOTCH2 (notch receptor 2)
- SACS (sacsin molecular chaperone)
- TSPYL5 (TSPY like 5)
- HOXC6 (homeobox C6)
- CCNA2 (cyclin A2)
- MYBPC1 (myosin binding protein C1)
- CYP1B1 (cytochrome P450 family 1 subfamily B member 1)
- RPP38 (ribonuclease P/MRP subunit p38)
- TNPO1 (transportin 1)
- TIMM9 (translocase of inner mitochondrial membrane 9)
- PPBP (pro-platelet basic protein)
- HMOX1 (heme oxygenase 1)
- CDC25A (cell division cycle 25A)
- ACTN1 (actinin alpha 1)
- IMPDH2 (inosine monophosphate dehydrogenase 2)
- ALDH1A1 (aldehyde dehydrogenase 1 family member A1)
- GATA3 (GATA binding protein 3)
- ENC1 (ectodermal-neural cortex 1)
- ELK3 (ETS transcription factor ELK3)
- TSC22D2 (TSC22 domain family member 2)
- PIK3R1 (phosphoinositide-3-kinase regulatory subunit 1)
- SMAD7 (SMAD family member 7)
- MAP3K4 (mitogen-activated protein kinase kinase kinase 4)
- TM4SF1 (transmembrane 4 L six family member 1)
- JUNB (JunB proto-oncogene, AP-1 transcription factor subunit)
- PDGFA (platelet derived growth factor subunit A)
- MYC (MYC proto-oncogene, bHLH transcription factor)
- JMJD6 (jumonji domain containing 6, arginine demethylase and lysine hydroxylase)
- DKK1 (dickkopf Wnt signaling pathway inhibitor 1)
- CKS2 (CDC28 protein kinase regulatory subunit 2)
- TCN1 (transcobalamin 1)
- MARCKS (myristoylated alanine rich protein kinase C substrate)
- AKAP12 (A-kinase anchoring protein 12)
- HOXA5 (homeobox A5)
- ACBD3 (acyl-CoA binding domain containing 3)
- NFKBIA (NFKB inhibitor alpha)
- SERPINB5 (serpin family B member 5)
